Organism: Homo sapiens
Source: Harmonizome dataset LINCS L1000 CMAP Signatures of Differentially Expressed Genes for Small Molecules
Set type: small molecule perturbation
Association: gene-small molecule associations by differential expression of gene following small molecule perturbation
Measurement: gene expression by L1000 assay

Increased expression (33):
INSIG1, HMGCR, FDFT1, MYO6, DDIT4, CD81, VGLL4, HMGCS1, IDI1, AGR2, DHCR7, NSDHL, LDLR, SLC19A2, LAMP5, PLAAT3, RBPMS, CD55, CYP51A1, SQLE, RRBP1, NPC2, SCD, BAG3, FBN2,
ME1, EPCAM, UAP1, SQSTM1, S100A10, GDF15, LGALS3, MSMO1

Decreased expression (14):
- 1060P11.3
- ATP5MC3 (ATP synthase membrane subunit c locus 3)
- BEX3 (brain expressed X-linked 3)
- COL3A1 (collagen type III alpha 1 chain)
- CPA3 (carboxypeptidase A3)
- CRABP1 (cellular retinoic acid binding protein 1)
- CYP4B1 (cytochrome P450 family 4 subfamily B member 1)
- EIF5A (eukaryotic translation initiation factor 5A)
- FABP1 (fatty acid binding protein 1)
- FRZB (frizzled related protein)
- GBP1 (guanylate binding protein 1)
- HBB (hemoglobin subunit beta)
- MMP12 (matrix metallopeptidase 12)
- SULF1 (sulfatase 1)

Gene set: BRD-K89997465_-666_HT29_6.0_h_10.0_um
